Gene list: Pemetrexed_HepG2/C3A
Species: Homo sapiens
Database: Harmonizome dataset Tahoe Therapeutics Tahoe 100M Perturbation Atlas
Description: Pemetrexed perturbation in HepG2/C3A cell line (Tahoe Therapeutics)
Set type: drug perturbation
Association: gene-drug perturbation associations by differential expression of gene following drug perturbation
Measurement: gene expression by RNA-seq

Increased expression (100):
- SERPINE1 (serpin family E member 1)
- SPTBN1 (spectrin beta, non-erythrocytic 1)
- TF (transferrin)
- APOB (apolipoprotein B)
- C3 (complement C3)
- ERRFI1 (ERBB receptor feedback inhibitor 1)
- FN1 (fibronectin 1)
- HNRNPA1 (heterogeneous nuclear ribonucleoprotein A1)
- FNDC3B (fibronectin type III domain containing 3B)
- DSPP (dentin sialophosphoprotein)
- MYH9 (myosin heavy chain 9)
- HSP90AB1 (heat shock protein 90 alpha family class B member 1)
- DDIT4 (DNA damage inducible transcript 4)
- BHLHE40 (basic helix-loop-helix family member e40)
- TRIM26 (tripartite motif containing 26)
- AFDN (afadin, adherens junction formation factor)
- TNFAIP3 (TNF alpha induced protein 3)
- LYZ (lysozyme)
- PEG3 (paternally expressed 3)
- SOD2 (superoxide dismutase 2)
- ID2 (inhibitor of DNA binding 2)
- VEGFA (vascular endothelial growth factor A)
- A2M (alpha-2-macroglobulin)
- PPP6R3 (protein phosphatase 6 regulatory subunit 3)
- EIF4B (eukaryotic translation initiation factor 4B)
- HIF1A (hypoxia inducible factor 1 subunit alpha)
- ICAM1 (intercellular adhesion molecule 1)
- PPP1R15A (protein phosphatase 1 regulatory subunit 15A)
- DTNA (dystrobrevin alpha)
- PLEC (plectin)
- FHIP1A (FHF complex subunit HOOK interacting protein 1A)
- MACF1 (microtubule actin crosslinking factor 1)
- AHSG (alpha 2-HS glycoprotein)
- PDIA6 (protein disulfide isomerase family A member 6)
- RPL4 (ribosomal protein L4)
- RAB6A (RAB6A, member RAS oncogene family)
- FLNB (filamin B)
- APLP2 (amyloid beta precursor like protein 2)
- NPM1 (nucleophosmin 1)
- PCBP2 (poly(rC) binding protein 2)
- ARRDC3 (arrestin domain containing 3)
- TNIP1 (TNFAIP3 interacting protein 1)
- CFB (complement factor B)
- RAD23B (RAD23 nucleotide excision repair protein B)
- SEPTIN9 (septin 9)
- HLF (HLF transcription factor, PAR bZIP family member)
- PABPC1 (poly(A) binding protein cytoplasmic 1)
- EEF2 (eukaryotic translation elongation factor 2)
- EML4 (EMAP like 4)
- HSPD1 (heat shock protein family D (Hsp60) member 1)
- CLU (clusterin)
- HIVEP2 (HIVEP zinc finger 2)
- FBF1 (Fas binding factor 1)
- LDHA (lactate dehydrogenase A)
- KAT6A (lysine acetyltransferase 6A)
- TNS1 (tensin 1)
- TOP1 (DNA topoisomerase I)
- XPO1 (exportin 1)
- ADAM9 (ADAM metallopeptidase domain 9)
- PDE8A (phosphodiesterase 8A)
- RPL3 (ribosomal protein L3)
- NAMPT (nicotinamide phosphoribosyltransferase)
- HNRNPD (heterogeneous nuclear ribonucleoprotein D)
- XRN2 (5'-3' exoribonuclease 2)
- HNRNPA2B1 (heterogeneous nuclear ribonucleoprotein A2/B1)
- EFNA1 (ephrin A1)
- IGF2BP2 (insulin like growth factor 2 mRNA binding protein 2)
- HNRNPF (heterogeneous nuclear ribonucleoprotein F)
- WDFY2 (WD repeat and FYVE domain containing 2)
- KRT18 (keratin 18)
- MAP4K4 (mitogen-activated protein kinase kinase kinase kinase 4)
- ATP13A3 (ATPase 13A3)
- SELENOP (selenoprotein P)
- SORL1 (sortilin related receptor 1)
- RPS7 (ribosomal protein S7)
- DSCAM (DS cell adhesion molecule)
- PSMD2 (proteasome 26S subunit ubiquitin receptor, non-ATPase 2)
- GRK3 (G protein-coupled receptor kinase 3)
- PTK2 (protein tyrosine kinase 2)
- SPTAN1 (spectrin alpha, non-erythrocytic 1)
- RAPGEF1 (Rap guanine nucleotide exchange factor 1)
- ABI1 (abl interactor 1)
- ABAT (4-aminobutyrate aminotransferase)
- SEC23A (SEC23 homolog A, COPII component)
- HSPA8 (heat shock protein family A (Hsp70) member 8)
- HNRNPR (heterogeneous nuclear ribonucleoprotein R)
- SCAF8 (SR-related CTD associated factor 8)
- HSP90AA1 (heat shock protein 90 alpha family class A member 1)
- BIRC3 (baculoviral IAP repeat containing 3)
- KDM6A (lysine demethylase 6A)
- PTPN2 (protein tyrosine phosphatase non-receptor type 2)
- OPTN (optineurin)
- DENND5A (DENN domain containing 5A)
- FAT1 (FAT atypical cadherin 1)
- YAP1 (Yes1 associated transcriptional regulator)
- QKI (QKI, KH domain containing RNA binding)
- TAB2 (TGF-beta activated kinase 1 (MAP3K7) binding protein 2)
- LAMC1 (laminin subunit gamma 1)
- CYP51A1 (cytochrome P450 family 51 subfamily A member 1)
- PDS5B (PDS5 cohesin associated factor B)

Decreased expression (100):
- IGF2 (insulin like growth factor 2)
- MT2A (metallothionein 2A)
- TIMP1 (TIMP metallopeptidase inhibitor 1)
- GAPDH (glyceraldehyde-3-phosphate dehydrogenase)
- PLCB1 (phospholipase C beta 1)
- TPT1 (tumor protein, translationally-controlled 1)
- IGFBP1 (insulin like growth factor binding protein 1)
- SLC38A2 (solute carrier family 38 member 2)
- RPLP1 (ribosomal protein lateral stalk subunit P1)
- APOA2 (apolipoprotein A2)
- RPL35A (ribosomal protein L35a)
- RPS24 (ribosomal protein S24)
- SERPINA1 (serpin family A member 1)
- RPL34 (ribosomal protein L34)
- RPS19 (ribosomal protein S19)
- RPS6 (ribosomal protein S6)
- ITGA2 (integrin subunit alpha 2)
- RPS8 (ribosomal protein S8)
- GPC6 (glypican 6)
- RERE (arginine-glutamic acid dipeptide repeats)
- RPL37A (ribosomal protein L37a)
- EHBP1 (EH domain binding protein 1)
- RPS21 (ribosomal protein S21)
- EGR1 (early growth response 1)
- RPL11 (ribosomal protein L11)
- FTL (ferritin light chain)
- TMSB10 (thymosin beta 10)
- RPLP2 (ribosomal protein lateral stalk subunit P2)
- FOXP1 (forkhead box P1)
- GBE1 (1,4-alpha-glucan branching enzyme 1)
- RPL31 (ribosomal protein L31)
- RPL26 (ribosomal protein L26)
- ANKRD1 (ankyrin repeat domain 1)
- EXT1 (exostosin glycosyltransferase 1)
- RPS13 (ribosomal protein S13)
- PARD3 (par-3 family cell polarity regulator)
- DHRS2 (dehydrogenase/reductase 2)
- ATXN1 (ataxin 1)
- SNTB1 (syntrophin beta 1)
- TNFSF14 (TNF superfamily member 14)
- DNAH17 (dynein axonemal heavy chain 17)
- RPS10 (ribosomal protein S10)
- DCBLD2 (discoidin, CUB and LCCL domain containing 2)
- MALRD1 (MAM and LDL receptor class A domain containing 1)
- RPS27A (ribosomal protein S27a)
- TM4SF1 (transmembrane 4 L six family member 1)
- DOCK4 (dedicator of cytokinesis 4)
- ACTG1 (actin gamma 1)
- ZMYND8 (zinc finger MYND-type containing 8)
- SERPINA3 (serpin family A member 3)
- RPS29 (ribosomal protein S29)
- RPL9 (ribosomal protein L9)
- RPL30 (ribosomal protein L30)
- RPL38 (ribosomal protein L38)
- RPS15 (ribosomal protein S15)
- GPC3 (glypican 3)
- FARP1 (FERM, ARH/RhoGEF and pleckstrin domain protein 1)
- ROCK2 (Rho associated coiled-coil containing protein kinase 2)
- ZBTB20 (zinc finger and BTB domain containing 20)
- RPL23 (ribosomal protein L23)
- PLOD2 (procollagen-lysine,2-oxoglutarate 5-dioxygenase 2)
- LOC112694756 (uncharaterized LOC112694756)
- NDRG1 (N-myc downstream regulated 1)
- STAU1 (staufen double-stranded RNA binding protein 1)
- NPAS2 (neuronal PAS domain protein 2)
- RPLP0 (ribosomal protein lateral stalk subunit P0)
- HSP90B1 (heat shock protein 90 beta family member 1)
- MARCKS (myristoylated alanine rich protein kinase C substrate)
- RPL32 (ribosomal protein L32)
- RPL27 (ribosomal protein L27)
- RPL5 (ribosomal protein L5)
- ITGAV (integrin subunit alpha V)
- CHST15 (carbohydrate sulfotransferase 15)
- GNAS (GNAS complex locus)
- SOX5 (SRY-box transcription factor 5)
- IER3 (immediate early response 3)
- EIF1 (eukaryotic translation initiation factor 1)
- RPL37 (ribosomal protein L37)
- STAT1 (signal transducer and activator of transcription 1)
- IMMP2L (inner mitochondrial membrane peptidase subunit 2)
- RPL7A (ribosomal protein L7a)
- ISG15 (ISG15 ubiquitin like modifier)
- YWHAB (tyrosine 3-monooxygenase/tryptophan 5-monooxygenase activation protein beta)
- S100A9 (S100 calcium binding protein A9)
- ETFB (electron transfer flavoprotein subunit beta)
- SPATS2L (spermatogenesis associated serine rich 2 like)
- FAM107B (family with sequence similarity 107 member B)
- KIF21A (kinesin family member 21A)
- B2M (beta-2-microglobulin)
- BPTF (bromodomain PHD finger transcription factor)
- GOLGB1 (golgin B1)
- PTCHD4 (patched domain containing 4)
- GMDS (GDP-mannose 4,6-dehydratase)
- IFI6 (interferon alpha inducible protein 6)
- RPL10A (ribosomal protein L10a)
- MBD5 (methyl-CpG binding domain protein 5)
- RNF213 (ring finger protein 213)
- AKAP12 (A-kinase anchoring protein 12)
- RPS14 (ribosomal protein S14)
- SVIL (supervillin)
